Silenced gene: DPAGT1
Species: Homo sapiens
Database: CM4AI KOLF21J CRISPRi Gene Perturbation Atlas, Harmonizome

Up-regulated genes (247):
ABCA4, AGAP2, ALDH1A1, ALG10, AMHR2, ANKRD26, ANKRD30B, ANKRD53, ARSL, ASB12, ASCL2, BSND, C17orf113, C19orf84, C1orf87, C3orf38, C8orf90, CACNA1I, CALHM5, CAPS, CARD16, CBLN1, CCDC12, CD101, CD248,
CD34, CD5, CD79A, CFAP47, CFAP97D2, CFAP99, CHRNA5, CNTN1, COL17A1, CPLANE2, CPLX3, CRYGB, CTSS, CXCL14, CXCL2, DAZAP2, DBH, DES, DNAAF8, DNAI2, DNAJB13, DNAJC16, DOK1, DPRX, DUOX1,
EFNA2, ELMO3, ENTHD1, ENTPD3, EPB41, EPB42, EPHA5, EPN3, ESS2, ETV7, EXOC3L1, FABP9, FAM131C, FAM178B, FAM3B, FGF20, FHDC1, FLII, FMOD, GAGE10, GALM, GCSAM, GDE1, GDF10, GDF7,
GDPD3, GINS1, GLIPR2, GLOD5, GNL3L, GNRHR, GOLGA6C, GPR12, GRXCR1, GTF2A1, GYPE, HCRTR2, HES3, HIPK4, HLA-DPA1, HMGB4, HNRNPH2, IGSF22, IL11RA, INHA, INSL6, INSRR, IRF5, KAT14, KCNH4,
KCNMB1, KIAA2012, KIF17, KNG1, KRT222, LAPTM5, LEF1, LHB, LPO, LRRC27, LRRC61, LRRC71, LRRN4, LYPD5, MAGEA12, MAP1B, MAP1LC3C, MBD3L3, MEOX1, MLN, MORC4, MS4A15, MSH6, MTARC2, MTMR10,
MUC5B, MUSTN1, MYL3, NFKBID, NHLRC1, NPIPB7, NPSR1, NRBP1, NRG2, NSG2, NSMCE1, NTRK2, OR14A16, OR1R1, OR2AJ1, OR2W3, OTOR, P2RY13, PAG1, PAMR1, PARP15, PCCA, PCDHA5, PCDHGA10, PCDHGC3,
PDZRN4, PGAM2, PNLDC1, PNMA5, POLR1C, PPID, PPM1A, PRM1, PRR19, PRRT4, PRSS27, PSKH2, PSMB8, PTPRC, RAMP1, RAMP3, REV3L, RGSL1, S100A1, SAXO4, SCNN1B, SETD1B, SFN, SGCG, SH3TC1,
SLC22A13, SLC22A3, SLC22A6, SLC25A38, SLC26A1, SLC27A4, SLC2A5, SLC38A10, SLC44A3, SLC5A9, SLC6A1, SLC6A12, SLC6A18, SLC6A7, SMIM22, SMKR1, SPATA16, SPEGNB, SPINK13, SPINT4, SPMIP1, SPMIP3, SPON2, SRL, SS18L2,
STK10, STON2, SUPT20HL1, SVEP1, SVIL, SYT5, TACR2, TAS1R2, TBX1, TCF21, TDRD1, TGM6, THSD1, TIGD2, TLDC2, TMCO5A, TMEM120A, TMEM156, TMEM176A, TMEM176B, TMEM221, TMEM272, TMEM52B, TNFRSF6B, TPPP2,
TRAF6, TREH, TRIM17, TSPAN16, TTC32, TTC36, TTYH3, UBA1, UPK3BL2, VAX2, VEGFD, VSX1, VWA3A, WASHC3, WFDC10A, WNT11, WNT16, XKRX, ZAR1, ZFAND6, ZNF467, ZNF99
